# LJP006 BT20 3H-WYE-125132-0.37

Organism: Homo sapiens
Source: Enrichr library LINCS L1000 Chem Pert
Set type: genes differentially expressed after treatment with a drug or compound
Resource: https://clue.io/

Up-regulated or higher (14):
- GRB7 (growth factor receptor bound protein 7)
- MX2 (MX dynamin like GTPase 2)
- CHIC2 (cysteine rich hydrophobic domain 2)
- USP3 (ubiquitin specific peptidase 3)
- WEE1 (WEE1 G2 checkpoint kinase)
- MFAP2 (microfibril associated protein 2)
- CDKN1B (cyclin dependent kinase inhibitor 1B)
- VCAN (versican)
- MEIS1 (Meis homeobox 1)
- EVL (Enah/Vasp-like)
- TIAM1 (TIAM Rac1 associated GEF 1)
- MAFF (MAF bZIP transcription factor F)
- MYBL1 (MYB proto-oncogene like 1)
- KYNU (kynureninase)

Down-regulated or lower (11):
- ALDH1A1 (aldehyde dehydrogenase 1 family member A1)
- CD24 (CD24 molecule)
- CDC25A (cell division cycle 25A)
- DDIT4 (DNA damage inducible transcript 4)
- H2AX (H2A.X variant histone)
- HOXA10 (homeobox A10)
- LTF (lactotransferrin)
- MEF2C (myocyte enhancer factor 2C)
- SERPINE2 (serpin family E member 2)
- SGCB (sarcoglycan beta)
- SPINT2 (serine peptidase inhibitor, Kunitz type 2)
